# CPC014 PC3 24H-g-221-10.0

Organism: Homo sapiens
Source: Enrichr library LINCS L1000 Chem Pert
Set type: genes differentially expressed after treatment with a drug or compound
Resource: https://clue.io/

Up-regulated or higher (51):
EHMT1, CASP10, UGGT1, GYS1, ABCF3, ARFRP1, ZNF287, CD93, CCND2, APOE, CRTC3, ABCA5, EI24, CCL5, HLA-DRA, GAPDH, CCR9, BMP2K, CTNNA1, HLTF, ITGAE, LEPR, CDKN2A, CRY2, VWA7,
DPM2, GCAT, BHMT2, ATAD2, AHNAK, ARHGEF7, BNC2, TMEM230, ODR4, GNL3L, CASKIN2, CLEC11A, DRAM1, EPHA7, CXCR1, RASGRF1, GPATCH8, CA5BP1, ATP6V0E2, CREM, ACO2, DUSP22, FPR3, P4HA2, HLF,
ZNF232

Down-regulated or lower (34):
ADAMTS7, ADGRE3, BNIP3, C2CD2, CHRNA4, CYP1A2, DTNB, EPS15, EXOSC4, GATA3, IDS, IFNA14, INO80B, ITGA5, ITGB4, KAT7, KHDRBS3, KIF22, LDLRAP1, LGI1, NPEPL1, NTRK2, OR10J1, OXCT1, PKLR,
PPP1R7, PRY, PTPN13, REEP4, RPA1, RREB1, SOX11, STAT5B, ZFAND5
